CPC006 LOVO 6H-vorinostat-11.1
Homo sapiens, Enrichr library LINCS L1000 Chem Pert

Set type: genes differentially expressed after treatment with a drug or compound
Resource: https://clue.io/

Up-regulated or higher (136):
- CIB2 (calcium and integrin binding family member 2)
- B9D2 (B9 domain containing 2)
- DR1 (down-regulator of transcription 1)
- CPS1 (carbamoyl-phosphate synthase 1)
- DSG2 (desmoglein 2)
- CALCRL (calcitonin receptor like receptor)
- CD8B (CD8 subunit beta)
- GNAQ (G protein subunit alpha q)
- CPNE6 (copine 6)
- APIP (APAF1 interacting protein)
- ZKSCAN4 (zinc finger with KRAB and SCAN domains 4)
- COPS7B (COP9 signalosome subunit 7B)
- CAPN10 (calpain 10)
- ELK1 (ETS transcription factor ELK1)
- ADCY9 (adenylate cyclase 9)
- CDKN2A (cyclin dependent kinase inhibitor 2A)
- ATN1 (atrophin 1)
- HEG1 (heart development protein with EGF like domains 1)
- DST (dystonin)
- ARHGEF16 (Rho guanine nucleotide exchange factor 16)
- CD44 (CD44 molecule (IN blood group))
- ST3GAL6 (ST3 beta-galactoside alpha-2,3-sialyltransferase 6)
- TEDC2 (tubulin epsilon and delta complex 2)
- ASGR2 (asialoglycoprotein receptor 2)
- ANXA11 (annexin A11)
- CFH (complement factor H)
- ALAS1 (5'-aminolevulinate synthase 1)
- PPP6R1 (protein phosphatase 6 regulatory subunit 1)
- CARMIL1 (capping protein regulator and myosin 1 linker 1)
- GTF2H3 (general transcription factor IIH subunit 3)
- HESX1 (HESX homeobox 1)
- ATXN2L (ataxin 2 like)
- ACP1 (acid phosphatase 1)
- OR1D2 (olfactory receptor family 1 subfamily D member 2)
- CADM4 (cell adhesion molecule 4)
- GRK6 (G protein-coupled receptor kinase 6)
- GNAI3 (G protein subunit alpha i3)
- SSBP2 (single stranded DNA binding protein 2)
- CHRDL1 (chordin like 1)
- ISOC1 (isochorismatase domain containing 1)
- CCR2 (C-C motif chemokine receptor 2)
- VWA7 (von Willebrand factor A domain containing 7)
- DNAH3 (dynein axonemal heavy chain 3)
- HFE (homeostatic iron regulator)
- NR2F6 (nuclear receptor subfamily 2 group F member 6)
- NCR1 (natural cytotoxicity triggering receptor 1)
- CA12 (carbonic anhydrase 12)
- CCDC144A (coiled-coil domain containing 144A)
- PRDX6 (peroxiredoxin 6)
- ADAR (adenosine deaminase RNA specific)
- BBIP1 (BBSome interacting protein 1)
- F7 (coagulation factor VII)
- BAX (BCL2 associated X, apoptosis regulator)
- KEAP1 (kelch like ECH associated protein 1)
- ACO2 (aconitase 2)
- CCHCR1 (coiled-coil alpha-helical rod protein 1)
- C10orf95 (chromosome 10 open reading frame 95)
- HOMER3 (homer scaffold protein 3)
- PNLIPRP2 (pancreatic lipase related protein 2 (gene/pseudogene))
- DHRS12 (dehydrogenase/reductase 12)
- PCK2 (phosphoenolpyruvate carboxykinase 2, mitochondrial)
- CAPN9 (calpain 9)
- BUB1 (BUB1 mitotic checkpoint serine/threonine kinase)
- ZNF862 (zinc finger protein 862)
- COL18A1 (collagen type XVIII alpha 1 chain)
- GSTA4 (glutathione S-transferase alpha 4)
- EPHA3 (EPH receptor A3)
- FOSL2 (FOS like 2, AP-1 transcription factor subunit)
- GNAI2 (G protein subunit alpha i2)
- BIRC2 (baculoviral IAP repeat containing 2)
- C6orf47 (chromosome 6 open reading frame 47)
- CYP2A6 (cytochrome P450 family 2 subfamily A member 6)
- EN2 (engrailed homeobox 2)
- CBFB (core-binding factor subunit beta)
- GNAS (GNAS complex locus)
- AURKA (aurora kinase A)
- PIK3R3 (phosphoinositide-3-kinase regulatory subunit 3)
- ATAD2 (ATPase family AAA domain containing 2)
- CCNA1 (cyclin A1)
- ACKR4 (atypical chemokine receptor 4)
- KIAA0753 (KIAA0753)
- MAP3K4 (mitogen-activated protein kinase kinase kinase 4)
- XK (X-linked Kx blood group antigen, Kell and VPS13A binding protein)
- CAMK2B (calcium/calmodulin dependent protein kinase II beta)
- CD2BP2 (CD2 cytoplasmic tail binding protein 2)
- ADAM23 (ADAM metallopeptidase domain 23)
- COL6A3 (collagen type VI alpha 3 chain)
- CXCL3 (C-X-C motif chemokine ligand 3)
- CRH (corticotropin releasing hormone)
- COPS8 (COP9 signalosome subunit 8)
- AGL (amylo-alpha-1,6-glucosidase and 4-alpha-glucanotransferase)
- ATF7IP (activating transcription factor 7 interacting protein)
- CASQ2 (calsequestrin 2)
- AQP4 (aquaporin 4)
- ABR (ABR activator of RhoGEF and GTPase)
- ARSD (arylsulfatase D)
- PPIG (peptidylprolyl isomerase G)
- ARL4C (ARF like GTPase 4C)
- VCAM1 (vascular cell adhesion molecule 1)
- ASAP3 (ArfGAP with SH3 domain, ankyrin repeat and PH domain 3)
- STK10 (serine/threonine kinase 10)
- RARB (retinoic acid receptor beta)
- CALM1 (calmodulin 1)
- AHCYL2 (adenosylhomocysteinase like 2)
- ANKRA2 (ankyrin repeat family A member 2)
- AKR1C2 (aldo-keto reductase family 1 member C2)
- CREBL2 (cAMP responsive element binding protein like 2)
- FZD7 (frizzled class receptor 7)
- ARHGAP28 (Rho GTPase activating protein 28)
- ARHGEF18 (Rho/Rac guanine nucleotide exchange factor 18)
- H2AX (H2A.X variant histone)
- API5 (apoptosis inhibitor 5)
- ITGB3 (integrin subunit beta 3)
- EDNRA (endothelin receptor type A)
- GAR1 (GAR1 ribonucleoprotein)
- CREBBP (CREB binding lysine acetyltransferase)
- ETV2 (ETS variant transcription factor 2)
- ABCA5 (ATP binding cassette subfamily A member 5)
- DRD1 (dopamine receptor D1)
- TOR1A (torsin family 1 member A)
- ATP6V0A1 (ATPase H+ transporting V0 subunit a1)
- GALR3 (galanin receptor 3)
- HMOX2 (heme oxygenase 2)
- RETREG2 (reticulophagy regulator family member 2)
- APOC4 (apolipoprotein C4)
- CCND2 (cyclin D2)
- GADD45A (growth arrest and DNA damage inducible alpha)
- DDR1 (discoidin domain receptor tyrosine kinase 1)
- APOE (apolipoprotein E)
- EDEM3 (ER degradation enhancing alpha-mannosidase like protein 3)
- INTS9 (integrator complex subunit 9)
- ANGPT2 (angiopoietin 2)
- LAMA3 (laminin subunit alpha 3)
- GNB5 (G protein subunit beta 5)
- PLS1 (plastin 1)
- CCR1 (C-C motif chemokine receptor 1)

Down-regulated or lower (93):
- AASS (aminoadipate-semialdehyde synthase)
- ACSBG1 (acyl-CoA synthetase bubblegum family member 1)
- ACTR2 (actin related protein 2)
- ACTR5 (actin related protein 5)
- ACVR1 (activin A receptor type 1)
- ADM (adrenomedullin)
- AGER (advanced glycosylation end-product specific receptor)
- AKT3 (AKT serine/threonine kinase 3)
- ALX3 (ALX homeobox 3)
- AP1M2 (adaptor related protein complex 1 subunit mu 2)
- ARHGEF15 (Rho guanine nucleotide exchange factor 15)
- ARID4B (AT-rich interaction domain 4B)
- ARID5B (AT-rich interaction domain 5B)
- ASGR1 (asialoglycoprotein receptor 1)
- ATP6V0C (ATPase H+ transporting V0 subunit c)
- ATRAID (all-trans retinoic acid induced differentiation factor)
- AZGP1P1 (AZGP1 pseudogene 1)
- BBS7 (Bardet-Biedl syndrome 7)
- BCR (BCR activator of RhoGEF and GTPase)
- CACNA1E (calcium voltage-gated channel subunit alpha1 E)
- CALML4 (calmodulin like 4)
- CAPZA2 (capping actin protein of muscle Z-line subunit alpha 2)
- CASP3 (caspase 3)
- CCHCR1 (coiled-coil alpha-helical rod protein 1)
- CCL17 (C-C motif chemokine ligand 17)
- CD6 (CD6 molecule)
- CDC14A (cell division cycle 14A)
- CEP76 (centrosomal protein 76)
- COG7 (component of oligomeric golgi complex 7)
- CSPG5 (chondroitin sulfate proteoglycan 5)
- CTSE (cathepsin E)
- CYP3A4 (cytochrome P450 family 3 subfamily A member 4)
- DAXX (death domain associated protein)
- DCAF8 (DDB1 and CUL4 associated factor 8)
- DMAC2L (distal membrane arm assembly component 2 like)
- DOCK6 (dedicator of cytokinesis 6)
- DTNA (dystrobrevin alpha)
- EDA2R (ectodysplasin A2 receptor)
- EPRS1 (glutamyl-prolyl-tRNA synthetase 1)
- EPS8L1 (EPS8 signaling adaptor L1)
- ESR1 (estrogen receptor 1)
- FBLN2 (fibulin 2)
- FGA (fibrinogen alpha chain)
- FHL2 (four and a half LIM domains 2)
- FKBP14 (FKBP prolyl isomerase 14)
- FOXM1 (forkhead box M1)
- FXYD7 (FXYD domain containing ion transport regulator 7)
- GABRR2 (gamma-aminobutyric acid type A receptor subunit rho2)
- GAS2 (growth arrest specific 2)
- GBX1 (gastrulation brain homeobox 1)
- GDI2 (GDP dissociation inhibitor 2)
- GOT1 (glutamic-oxaloacetic transaminase 1)
- HAVCR1 (hepatitis A virus cellular receptor 1)
- HFE (homeostatic iron regulator)
- HRC (histidine rich calcium binding protein)
- HUNK (hormonally up-regulated Neu-associated kinase)
- IL16 (interleukin 16)
- INPP5B (inositol polyphosphate-5-phosphatase B)
- ITCH (itchy E3 ubiquitin protein ligase)
- JMJD6 (jumonji domain containing 6, arginine demethylase and lysine hydroxylase)
- KRT4 (keratin 4)
- L1CAM (L1 cell adhesion molecule)
- MNAT1 (MNAT1 component of CDK activating kinase)
- MYO1F (myosin IF)
- NOSIP (nitric oxide synthase interacting protein)
- NPEPL1 (aminopeptidase like 1)
- NTRK2 (neurotrophic receptor tyrosine kinase 2)
- NUDT21 (nudix hydrolase 21)
- OGT (O-linked N-acetylglucosamine (GlcNAc) transferase)
- OR7C1 (olfactory receptor family 7 subfamily C member 1)
- PKLR (pyruvate kinase L/R)
- PLXNA1 (plexin A1)
- PRL (prolactin)
- PRR15L (proline rich 15 like)
- PSMD10 (proteasome 26S subunit, non-ATPase 10)
- RAB11FIP2 (RAB11 family interacting protein 2)
- RPA1 (replication protein A1)
- RPL18 (ribosomal protein L18)
- RREB1 (ras responsive element binding protein 1)
- SH3BP5 (SH3 domain binding protein 5)
- SIKE1 (suppressor of IKBKE 1)
- SLC27A3 (solute carrier family 27 member 3)
- SMNDC1 (survival motor neuron domain containing 1)
- SSTR3 (somatostatin receptor 3)
- STAT5B (signal transducer and activator of transcription 5B)
- TCF7 (transcription factor 7)
- TIMP3 (TIMP metallopeptidase inhibitor 3)
- TUBB6 (tubulin beta 6 class V)
- UBE2L6 (ubiquitin conjugating enzyme E2 L6)
- UBE3C (ubiquitin protein ligase E3C)
- VAV3 (vav guanine nucleotide exchange factor 3)
- VPS72 (vacuolar protein sorting 72 homolog)
- YKT6 (YKT6 vesicular SNARE protein)
